# CB-77-KL88_0.01uM

Organism: Homo sapiens
Source: Harmonizome dataset NIBR DRUG-seq U2OS MoA Box Gene Expression Profiles
Set type: drug perturbation
Association: gene-drug perturbation associations by differential expression of gene following drug perturbation
Measurement: gene expression by RNA-seq

Dose=0.01uM, 1,2-Benzenediol, 4-(2-amino-1-hydroxyethyl)-, alpha-Adrenoceptor Antagonists targeting ADRA1B (Novartis, 951)

Increased expression (1):
- TIMM8B (translocase of inner mitochondrial membrane 8 homolog B)

Link: https://pubchem.ncbi.nlm.nih.gov/compound/951
